Organism: Homo sapiens
Source: Enrichr library Drug Perturbations from GEO 2014 (part 1 of 3)
Set type: genes differentially expressed after treatment with a drug or compound
Resource: http://www.ncbi.nlm.nih.gov/geo/

Up-regulated or higher (7391):
INTS10 WDR35 PDXDC1 RMND1 BC016423 ZDHHC6 CD320 SERF1A RHOT2 MYO18A UBAC2 CRIM1 TRIT1 CDC50A SYDE2 HSPA13 FMRF CHRNB2 LY6K DCUC TMED10 GAS2 SP4 GM13583 TACSTD2
MCF2L ZFP35 RPS29 OLFR1051 MADD 4931428F04RIK GSTO2 WDFY1 SMARCA2 KEFB CSNK2A1 XLR4A SMIM11 TAF1C SLCO1A1 SLC44A3 LRRC47 CHN1 KIF13B CTCF TBC1D21 TMSB15A MPP4 WHAMMP3 LOC303448
OS05G0494100 POLR3H GTF2H5 MTR NFAT5 HECW1 CRYBB3 SOX13 YBCM EPB4.9 CCDC102B TMED1 MIA2 IFI44L CAND1 ISCA1 PRKCB BSG SPRYD7 DDX1 2810407C02RIK FAT1 ANGPTL3 JAGN1 COL3A1
4930556A20RIK GATM CR2 PTGDR ULK2 GMFG BTN1A1 TBX2 CD274 ZC3H8 JAM3 ABCA8A PPCDC OS07G0602700 9930033D15RIK APOLD1 PELP1 RGD1305158 ATF4 DYNLL1 OS03G0268900 SMURF2 LOC440434 ARAT DDX19A
TBL3 MDH2 OXSR1 DDX3X CPNE2 KCTD14 TAF3 OLR234 SMG8 STYXL1 PPIF VGLL4 IL4 EFCAB6 DKFZP781N1041 SLC2A3 APOB SLCO4A1 ZNF577 H2BC14 MYEF2 ITPKB CBR4 HIVEP3 RUBCN
BICDL1 C3orf70 MRPS30 SLC22A22 CG9140 NUFIP2 PLEKHA8 CCDC171 OS01G0949200 OLR1078 ITIH3 GZMH TSKU 1500011H22RIK MEX3B STK32A BCL6B 4930519H02RIK RNASEH1 EPHB2 OLFR955 TNMD HAUS6 MBNL1 NECAP2
CG5065 B4GALT7 CCSAP MCM7 DDX49 TNFRSF13C SEZ6L2 AL2 CIMIP6 5730420F10RIK DLL3 FLJ35024 GTF2IRD1 LAT2 DNAJB2 LDAF1 VWCE ZFP217 SULT2B1 VPS9D1 MDM36 UGT1A7C RHEB C920011G20RIK LOC253039
HINT2 PTP4A1 EPHA7 GPR68 ENPP5 GTF2I ACER3 MAPRE1 OPRL1 LOC679753 UNC5B DSTYK NBAS ZCCHC24 NEK4 RAD50 WDHD1 STXBP3 MRPL49 APP CSF2RBP1 OLFR204 MTM1 OS09G0375600 ATXN1L
GM12472 SELENOF CCDC33 SPATA9 RHBDD2 IRF2BPL SNRPN LOC284385 ZFP36L1 RAB22A STK3 D8ERTD738E SURF2 ARID1A OLFR846 COL2A1 KMT5B ELOC CTNNB1 OS07G0169600 EIF3CL MYO9A CDCA2 HIPK2 YME2
AN3619.2 CLDN2 CTNND1 NIPBL PCYOX1L TANK SREBF1 AKP3 ZFAND2A E4F1 CLDN13 LOC338799 AN3079.2 TRAPPC1 CAR14 XYLR SSXB2 HMBS STUB1 PANK4 OS04G0442200 VOM2R26 DLK2 FEZ1 LOC100133091
AXIN2 FLNA RCC2 OS01G0535400 ZFYVE27 SLC25A28 DAPK3 SLC71A2 CIMIP5 MRPS25 IL1A OSTC TCFE2A BCAS3 ZNF518A NRG1 PRELID3A TBC1D8B HSPA14 LOC727786 BLOC1S5 MYBBP1A GM1575 CAMK2A OS03G0608000
LOC667118 OLR903 GDA AU022554 PSMD8 ACLY RFX1 PMM2 GM10664 CAPNS1 H3C2 HNT PGGHG PHB2 IKZF3 CEP78 LETMD1 FBXL3 CID PTPN23 LOC100128361 LSM14A APHA CG11526 8030451O07RIK
RBM11 GNAS AI504432 TERF1P1 MCM2 AKT2 ALDOC TRIM9 CACNA2D4 HSPE1 SYNJ2BP RGD1564855_PREDICTED OS05G0107600 CG1598 UPK3A NTRK2 RPAP3 TMEM106C AKR1B1 TMEM185A WWC1 RGD1565218_PREDICTED SV2B CKAP4 STY0296
CCDC88A CG15760 KERA OS02G0312700 HNRNPLL GPS1 RELCH WDR91 RSPH1 OS03G0213800 SSH3 PRDM2 GRIA1 4930427A07RIK OS03G0292800 SLFN11 CTH LDB3 2810403A07RIK DHRS3 GM10859 PREB PHF21B DSP NUDT22
CDC26 SPOCK3 SP100 TTTY9A FAM168A LOC384106 SIK1 REV1 0610040J01RIK LOC284561 GLT8D2 LINC00589 FLVCR2 CG9451 TAF1 CMBL DNAJC6 KLC2 LY6I PARVB LRRC2 MARK3 RNASEH2B DYNLRB1 SH3BGRL
OS11G0549655 SNCA ZFP160 SLC2A10 GOLGA2P11 WNK4 ENTR1 CEP95 GM10094 VPS36 BIRC5 CSPP1 LOC284017 MMP27 FGFR3 OLFR1443 SLCO2B1 UCN AA536658 ERFE EBF3 A530058N18RIK ARL16 HOXA1 SCYL3
CLEC2D 2810487A22RIK AKR1C14 CCL24 CNGB3 SYNRG ELK3 OS06G0326400 ANLN PIGY KCNJ8 TOM1L1 FAM223B UPF3B ENOX1 TAUA FAR1 LRIG2 TRAF1 1700102P08RIK RGD1305089 OS10G0415800 COG7 CDKL3 NOTCH4
CYFIP1 RFLNA FANCG PLEKHB1 PLAA S100A7A MOCS3 H3C1 DDX21 C230093N12RIK 1700055N04RIK PFA3 NICOL1 CSNK1D AN4164.2 STIM2 EBNA1BP2 PELO HYCC2 EED BTG3 FLJ36000 HBP1 PRL8A3 SCAMP3
GM19564 SLC18A1 GNE DNAL4 TNFSF4 SLC10A2 AN2013.2 FBP2 NR3C2 LYSMD2 MOVGP2 HTRA2 RASAL3 CHD6 CXCL17 TBX5 LIPT1 DCLRE1B ZNF75D MTPAP OSBP CCDC144BP NAP1L1 MINDY3 RIBC2
CDC9 CDC14B BABAM2 OS03G0331900 PHC1 ATXN1 COQ4 COX10 LINC01587 OS01G0844300 OS04G0244400 EXOSC5 SPTLC3 AZIN1 CPE ST3GAL5 LOC730091 B930006L02RIK ABCA1 OSGEPL1 INA FBXO28 POLYMERASE LIG1 PPPL
ATXN2L MAP3K2 UFD1 CRLS1 LMLN RXRB OLR4 LOC646405 CFAP97 IPO9 LP_0934 CACNA1G FGF1 STY1613 CHD3 MED26 OS02G0193500 YPEL3 HCG9 SOAT1 CA9 ARHGEF3 ASTE1 OS03G0181500 CCDC81
RTN3 2610027K06RIK TM6SF1 GGA1 ZNF583 SLC35F4 GPR83 IFI204 OLR1511 VSTM2A RFWD3 ANKRD33B ARHGEF33 SULT1C2 CADM2 4921533L14RIK PLXNB1 TRAFD1 FOXE1 HOXA5 GLIPR1 CASP3 EMCN VPS11 BTBD7
IP6K1 METC2 ZFP295 GM10199 COPG1 QTRT2 MAN2B1 NABP2 RACK1 1700012B07RIK FASTKD4 DERA OLFR545 HSP90B1 ZNF135 SH3GL3 CD14 TBR1 CHP1 ADAM20 NELL2 PLIN5 DHRS7B ILRUN CG32095
KLHDC4 ARFIP2 TGFA FAM181A BRCA2 HCG_2003663 PRKCE FGB TRIM36 PDE4D CHD5 1110012J17RIK HRH4 RHOA OLFR31 PLD1 PPM1A SDF4 NOTCH3 HGVAGP1 DHX9 ZNF165 ALX3 AIFM3 BRINP1
DMRTC1C B930086H10RIK TMEM163 DRC2 CDH26 OS12G0502800 PALD1 RPL24 MID1IP1 FAM107B EPS15 SLC47A1 PRKD1 GOLGA6L2 CNOT9 TWIST2 SLCO2A1 CAP2 MCM5 PDE12 HERC3 CCNO FAM111A GPR161 CD4
CRISP1 OLFR51 RACGAP50C CD302 OS06G0641500 PRRX1 HYCI C19orf48P CG11299 CDC73 STAP1 LOC729161 OS07G0214300 GPR174 PRRT2 DNAJC27 NFATC3 HECTD1 FEM1A RANBP6 PLCG1 VAC14 PTCH1 CA7 IFIT1LB
OS09G0103500 HSPB1 RGS8 SUPT20H IGFBP4 RTN4 MS4A7 DNAJC24 H2-M10.6 CXCL1 GLP1R ZNF197 G0S2 RPL41 NFIB ITGA9 UNC5C VEZT ITPRIPL2 FBXO22 C77563 PCYOX1 DDHD2 LOC100364769 5033418A18RIK
DERL1 NUDT8 ZBTB21 CYBC1 PLA2G15 ADH7 RETSAT RPS18 ZFPM2 USP39 AEN PCSK7 FOXG1 RHPN1 ANKRD6 DST SLC7A11 CTTNBP2 EIF3C SNX27 KIF23 SCNN1D NDUFB4 CABS1 CYP4S3
OS01G0616800 GPR171 HMOX2 LP_2038 SLC49A3 CIAO3 NCBP2 CALB2 CD163 LYPD6 LOC89944 LCN12 DNMT3A INSIG1 ZNRF1 TBC1D24 LOC498414 MVB12B LIMD2 SLC30A3 MIRG MEDAG IGFBP5 ATP2A1 HSPA5
ZBTB24 D130043K22RIK H2BC26 GINS3 ZNF568 NUP37 FCRLA UBA6 SAFB2 IFNA14 SGSM1 ZFHX3 TMEM82 GART PLXNA2 GPRASP2 ADCY2 NEUROD6 AN1809.2 CIMAP1A GLYQ LY6F FAU HBA2 WTAP
SLC2A8 1700093J21RIK RYR1 FABP5 ARSG CYTH2 RAMP3 SUSD6 SLC35F5 RNF113A1 PSMA6 GJC2 PRPF38B LY6G6E OR4P4 CG8184 LGALS9 COPS3 OLR707 LIPG ANKRD36C MIEF1 CG10286 SLC25A15 ZNF473CR
USF1 KCNS1 SNU13 HOFB GUCY2C MEF2C DDX23 CABP1 KCNJ10 OTUB1 ACP2 ZMYND19 LP_1953 DBF4 PRKAR2B ZBBX TADA2B E230008J23RIK CD96 PHF5A MMP8 9530003J23RIK CSGB LRIG1 DIPK2B
TGFBR2 SRCAP CYC1 SPTAN1 CNTRL BMP3 IL11 LHX9 LOC100129572 PUS7 TMPRSS7 PRPF31 PACS2 DNAJB11 SLC52A2 MESP2 ZBTB20 NKX6-3 CAD CCPG1 GABBR2 RRM2 ZHX3 AMELX PEX5L
MUSK LOC690599 PPAT ESRRA ZBTB46 FBXO25 PIWIL4 POD1 MSL1 CAMK2G PSENEN GSC ARHGAP15 LOC100506100 OS9 NSUN4 ETV3 ZNF764 USB1 KRTAP17-1 NXF2 COL21A1 SEC16A HAPLN4 SACS
CLMN 2810482I07RIK 1700008O03RIK OSBPL11 CRYBG3 HEMK2 PATL1 LP_0969 STK39 HINT1 ULK4 PKD1L2 TAS2R14 OLFR947-PS1 VPS16 GM16508 SFTPD 4930500G05RIK PATJ OS07G0560300 TLR4 ABCA7 RASL11A NUDCD2 ATP2B3
OS10G0375700 LRP3 TOR4A SORL1 SDHAF1 CRABP1 OS11G0607200 ZFP422-RS1 4930546C10RIK CD38 EPCAM CELA2B NLRP6 IRX1 PAM ZFP512 RGD1311863 MATN2 RAPGEF5 RGL3 1700113H08RIK FLG TGM3 RGD1309676 IFNA8
TLX1 OS06G0705400 UNC93B1 OVOL2 WTAPP1 CSN1S1 WDR36 TMEM216 CCS SPEA DMC1 KALRN HES5 CLASP1 EXOC3L4 CBX8 CTRC RELA DDX18 NOSTRIN ZNF513 DKK1 RNF146 CYP2C54 4930486A15RIK
GPD2 TIMP3 COL4A1 PDLIM5 KIF1B TCF25 RTN1 4732491K20RIK MLLT11 IFT88 HACD3 ZFR STRN3 OPA1 BCHE AP2A2 LRRC1 DUS3L CCDC28B BDH2 ACTRT3 CKAP2 TDP1 PHGDH MICAL3
RSPH4A 4930447C04RIK KCNAB3 CHRNG LGALS4 FOXC2 COPZ1 TCL1B2 FITM2 AN8903.2 TMEM176A PHOSPHO1 PEX3 TRBV3 S100B EXOC2 ATP2A2 AGFG2 PACC1 NCAPH2 HBB-B2 SGK1 SLR1266 RGD1311456_PREDICTED DENND4B
RAB40B ITPA HTN1 DSTN IGSF5 CCNB1 AN5210.2 ZC3H14 TIGAR OS04G0537100 ITGA8 FUZ TNFRSF19 SLC7A2 ADGRF4 NFIA MOB4 MGC109145 EIF2B3 PPP1R13L SPRB LZTS2 KCNH1 SLC26A1 OIT3
KBTBD7 TNFSF13 MYCL B230120H23RIK OLFR446 NSA2 LATS2 D530049N12RIK CYTOR LPXB ITGB8 PTBP3 PCNT LOC100287639 UTP23 PLP2 ZMYM2 PHEX CFAP251 UBXN2B CD300LG CPM MAP1LC3B C530043K16RIK ALDOB
FAM20B IL1R1 RNF141 LMF2 EXO5 SRMS EPM2AIP1 AA673488 MYBL2 GPR22 POLD2 TMEM186 COMP CA4 1110057K04RIK ALDH1A3 AU016765 TXNDC11 BCL2L1 SLC40A1 PLCH1 RIOX2 EIF5AL1 CHFR TNFRSF11B
DYNLT5 RNF125 CCL20 ARID1B B430201A12RIK CHIC2 TSX SUGT1 FAT3 RRP7A MGAT2 HBB-Y NUDT11 FABP3 GABARAPL1 LOC51336 PTCH2 LOC400858 FGF12 1500015O10RIK NTN3 HPX PIP5KL1 GCK SERPINB3A
MAP3K15 ORF28 SHISAL2A SLC1A3 FLJ22184 CACNA1D 2900009J06RIK SMPD1 EFNA4 MAML1 COG1 DCAF6 ERP44 3110052M02RIK DCSTAMP LOC120321 BC003266 OXR1 PSAT1 TLR1 OLR1443 NLRC3 PURB KIF20A 2210408F21RIK
RGD1564605_PREDICTED ROGDI RIPPLY3 CATSPER2 DGKD AP2A1 OLFR53 BUL2 OS07G0229900 PTPRF EG637227 ZNF721 HYBE PTTG1 STY4751 PPIA TDPOZ1 CLIC5 HLA-DRB4 4930549G23RIK COX8A HMGCS1 C330013J21RIK DCAF7 PRUNE1
VAV3 CAPSID OLFR875 AFF3 2610002D18RIK D10WSU52E 2310042E22RIK TASP1 AFAP1L1 CDC7 GTPBP2 PRSS37 RGD1310507 CHAMP1 PCBP1 NAA30 CCDC34 SREK1IP1 ETS1 ZNF35 C19orf73 PDCL2 LY6E DNASE1 G2E3
AGPAT3 MPHOSPH9 RECF RAD23A ARID4B CYP27A1 EPB4.1L2 SMARCE1 ACSS1 CDYL2 TOMM40 BTBD2 LAPTM4B DRAP1 PYGL ARPC1B MDM2 KLHDC8B GARIN6 ARAF PNMA6A 2210011C24RIK COQ10A ATF5 AMD1
ERLEC1 VMP1 CFAP43 KLRA7 ANKRD35 SPAG4 LMX1B ZNF90 MPHOSPH8 ARHGEF17 H2AC14 MAPK3 SEC24A HARS1 SARS2 LPCAT3 EFNB1 LCE3F 4930448K20RIK RGD1559552_PREDICTED MGC94339 KRT27 SMOC2 6720483E21RIK SNX6
TDRD1 4933439F18RIK SNRNP25 SHMT2 HLA-C HSP90AA1 P2RX3 CRYBA4 RND2 ATP2B2 ZBTB1 CLASP2 PMS1 AKAP4 CDC25C OLFR1507 ITGB2 IGDCC3 LOC552912 RAB38 ELMO3 9230115E21RIK ZFP334 HPCA OS01G0198200
ADRA2A CISH PFDN4 SPEF1 PITPNC1 STK38L ZFP82 PITPNM1 BAG6 COBQ TK2 OLFR1392 CCDC71L 1500004A13RIK CAST CORO1B POMP NUP93 USP34 DAM PRDM8 MRPL13 KRTAP19-3 LOC683077 NCOA3
LY6S RPLP2 WWP1 GIMAP1 FBN1 GABRQ XRCC2 DHX8 GBP2 ZDHHC4 XKR6 WDR41 PROKR1 ARMH1 6030426L16RIK IFIT2 RGD1310429 CTSL RBM10 DNAJC17 ELAC1 PDE11A PSMC3IP ATAD5 KIF15
PIK3R1 VWF VKORC1L1 LOC100506157 RHO-7 TADA2A CNTNAP3B RHOBTB2 PAICS UBIF UBE2C SPATA7 DIO2 BC066107 CBS OBP56D CG9813 NPC1L1 USP5 SMARCC2 PARG ORAI2 FBXW22 ARPC5L MAN1B1
CHRDL2 HDLBP MLPH GPR85 E030010A14RIK EIF3D 9530022L04RIK D630022N01RIK KSR1 CAPG CENPS RHPVGP2 TANC2 CCL7 MYO1C RGD1309020 2310007D09RIK SEC14L1 ELMOD1 C17orf78 CPSF4L TAF1A NANOS1 CXCL2 TMEM150C
HAMP2 FAM3A BOLL WFIKKN1 PSMD2 HO2 SSX2IP 1700110I01RIK MLIP CG13618 MYOCD TSN LOC380804 ACNB ACTN3 6430571L13RIK TGM1 LOC645427 COX4I2 RGD1309393_PREDICTED PPFIA4 DAZAP2 ENHO EVI5L SEPTIN5
FGFR1 4930414L22RIK IL2RB CEP120 CHCHD3 NCAPH PKN2 CCDC83 SUSD2 SHROOM4 WDR47 AN5907.2 A330032B11RIK SCML4 1110028C15RIK CLCN1 EYA OS01G0296700 TIMP1 ZKSCAN2 DMAP1 SEPHS2 TEPSIN SMOX MVB12A
CD69 ZNF282 SLC34A2 RTCB GOSR2 1700125H20RIK ARF84F GYP7 COQ10B CCDST SOD1 ADAMTSL2 TAGLN3 MTHFD1L GPR63 CDK2AP2 EDF1 COL4A2 SLC16A4 DOCK4 SAMD4A VPS41 OS12G0554100 MAD1L1 NSF
GPRC2A-RS4 CASR COA1 POU3F3 HTR1F ZFP780B NSD1 LRPAP1 CD44 MS4A5 E530001K10RIK SHC3 SPATS1 SETD3 CLDN4 1500005A01RIK MAP3K1 RPS5P3 TEX21 LP_0379 RAB3B ATP8B4 OS06G0627500 OS02G0617400 D930030K17RIK KRT4
ATP20 FBLIM1 CD300LB AP1S1 ITK PCDHGA7 ADGRL4 SH3PXD2B 0610025J13RIK 9030425E11RIK LOC665506 P3H2 CYP3A5 AI194270 TTK OS08G0338900 UTP6 MTPN GYG1 HOT13 ELMO2 GALK2 SAYSD1 APH1C YHGE
D030011O10RIK MUC5B COMMD1 RDH5 ANXA1 NOSIP PGPEP1 AK3 CG3610 ODF1 BEST2 GPATCH2 MIR22HG NACALPHA METTL17 TADA LINC01122 DENND1B BTG2 EEF2 SELENOP IGSF8 LP_2042 FBXO11 MAD2L1BP
2600009P04RIK PRKAR1A OTUD3 MRGPRA1 BCL2A1C B230219D22RIK PLXNC1 OS04G0466000 OS04G0573900 PDSS2 PLA2G4A SELL TAF1D OS01G0748600 APOO HERPUD2 SIGLEC8 4930485G23RIK HIP1 2700008G24RIK KRT80 IFT46 RAB3IL1 KIT AGPAT4
KLK1B27 MTRFR D430042O09RIK SENP5 SYNPO ATP6V0A1 2700088M07RIK OS04G0555700 LOC730092 POLD4 LRRN1 CLHC1 MUC12 PTPRJ NIPAL3 GFAP VHLH CPPED1 UBE2D3 CASP12 EEVGP2 MGP QRICH2 GM5918 TDO2
SLC39A14 DTYMK CHRAC1 LMAN1L BAAT NCF4 COTL1 OS04G0449200 ARMC10 CDX2 RCBTB2 CG10226 PRKACA HAPLN1 PLB1 TYW5 PPP4R2 GM17529 ADSS1 PRAME PEPMVGP4 LOC641705 SEMA6D MS4A6B GSTM3
ENSMUSG00000052860 LRP11 RAB14 RAPGEF6 STY1359 MB21D2 CG7510 D930015E06RIK USP12 1110013I04RIK ATP6V1B1 NUP62 TINAGL1 UBE2N DNAJB13 TMIGD1 ACAD8 COCH ORMDL2 ZDHHC20 XRN2 NRL ZFP90 HRG MEF2A
NRAP MED20 WNT5A GFRA4 CHD8 INPP4B CABP5 SLC1A2 ANKS3 1700052N19RIK ZMPSTE24 IFNAB SRRM1 TNK2 SLR1971 COL6A3 RHBDD1 TOX4 CD72 AXIN1 SPDL1 KCNA3 SET MBOAT4 CYPT12
POM121L9P COL19A1 IQCC ABHD10 RTKN BIM1 NTN1 BOD1L1 EIF3J ZFP598 OLFML2A CYP2S1 LRRC42 PDZD11 2210019I11RIK SLR0019 PLAU RPS12 RAP1GDS1 MRPL9 TBC1D7 SLC16A14 FUCA2 SPCS2 CSNK2A2
PDZD2 OC90 ATOX1 RAB31 MARCHF10 LP_1237 PAPOLG LINC00294 FOXH1 OTX2 AFP STXBP3A 2810055G20RIK RIT1 VAPB PPP2R5E NAGS OS09G0337300 ANKIB1 TRIM30 AKR1B3 WDR13 MSH3 0610037L13RIK SPINK1
MRFAP1 IGF2BP3 MMAA DMP1 GON4L KBTBD2 NINJ1 CG12689 IFI16 PCDH1 OLFR1137 CSNK2B SGK2 SMCP TPTE STARD7 SAMD8 PATZ1 HSDL2 JARID2 OMD BPIFB2 MOCS1 PAPOLA EGFL7
DDX52 NRIP1 IRAK3 SLC12A2-DT ARMC8 NFATC1 OLFR922 C1GALT1 BC048546 LBH SYNCRIP VPS33A H2BC1 WRNIP1 RGS7 IGSF1 LOC100505851 VAMP7 YWHAQ SYNPR DNAJC7 PACSIN2 CCHCR1 AHNAK2 ZCCHC3
1700024N20RIK FERMT2 PRTFDC1_PREDICTED MRPL16 SFT2D2 PSD PILRA NCK1 NDRG3 ATCAY EXT2 9030411K21RIK AK1 ZNF32 GRIK4 ADORA2A HACD1 LGALS3BP MYH8 RAB4A OLFR401 CHMP5 TNXB CORN PSPH
GRIN2C SLC45A4 MPI 4921519G19RIK SPICT PDLIM7 TTC38 TCOF1 HSP110 TAOK1 PSG1 TMEM106B QPCTL C230081A13RIK CCNC GRHPR TAX1BP1 TOTB ZNHIT3 UNG GM9 CSTA RSRC1 KIF2A LOC388323
GM20459 SH2B3 LEF1 LNP TUBG2 CHAF1B DNAAF4 BAX SLR1417 OS08G0140300 DOCK2 HNRNPH2 UPK1A AN7268.2 ZFP64 9930105H17RIK TBC1D3P5 MAZ LOC284072 RPL32P3 LOC284244 YTHDF3 CMC2 AKAP17A 1110008P14RIK
OLFR907 TRHDE CYBRD1 OLFR1160 NOL7 NAIP ZDHHC11 BICD2 EDC4 SOCS6 GALNT2 ERF TMTC3 LTO1 DUSP8 CXCL16 PCSVGP2 TFRC D330040H18RIK PKD1L1-AS1 RAMP2 ZNF396 NUP88 IL20RB PABPC4L
SLC25A13 SFSWAP MBNL3 AW742864 TAS2R39 SLL2007 4930583I09RIK TBX10 CRYZ EPN2 LOC284373 ADORA3 B9D1 TBL1Y NUBP2 TNFRSF23 KEL LMBRD2 1700018C11RIK GINS2 SORBS1 FGFBP1 SUV39H2 2810046L04RIK EIF1B
PAK3 SPATA2L 8430406I07RIK NEDD8 IAPP RNF20 C9orf72 ACADSB POLR2J RBMX CSGALNACT2 NAP1L3 OLFR483 FPR1 ANKRD40 OS12G0178100 RIMKLB FRMD6 TGM4 EFNA1 GFPT2 PSMD5 ADCY4 XPNPEP1 RBPJ
SLC35B1 PFDN1 KRT18 PRSS33 HLTF RRP8 OS01G0879400 SELENOW SLC6A15 TAL1 TUBB1 TBCA RFX7 EGLN1 TMEM106A UBE2Z UBL5 CLUL1 CG2519 NBN RP1 STK10 BEX1 FHUD FICD
PARP11 LURAP1L TPH1 CAB39 CEP135 SGCB CYB5R1 IFNG CORO2A CBLIF RAB3IP OLFR822 ADAMTS10 CDC42EP1 EZH1 POMZP3 OS01G0361800 MYD88 UBXN10 LOC645221 UMPS N4BP1 NHEJ1 TRUB2 RCOR3
CG17129 SELENOS APOBEC3 MAPK1 EXTL3 OS06G0703400 4933436I20RIK SLC9B1 ILF3 SLC36A1 NRIP3 NOX1 OLR1250 CNIH3 SORCS2 EFCAB11 1700025F24RIK UBN2 PTPRZ1 SERPINB6 RBM33 PRPS1L3 AN7436.2 PSMA4 NID2
SLC41A2 PHYL PPIE OLFR974 AGBL5 EDN1 GAST 4930420G21RIK MUC20 GINS1 XRCC6 SMC5 MRPL43 TRMD MRPL3 CUTC AMVSRGP1 IL12RB1 TSPAN32 MRPL17 CYP39A1 LOC499796 SSR1480 CG8105 SCARF1
PCDHGA9 HOOK3 CES2 TRGV9 NUDT12 DCTN5 OXGR1 PAIP1 ATP6V0B MON1A AMER2 OS01G0693900 NDRG1 RBP1 RBM15B OS05G0465000 FKBP7 GOLGA7 EAPP MBTPS1 CABYR TIMP4 CCDC12 RAP1B KLF13
TFAP2B XBP1 2700054A04RIK YGBM CG40374 CDC16 CG7813 EIF4A1 AMPD3 IFRD1 ELP3 DNAJA4 DOCK3 LP_1348 6330416G13RIK LMNB1 SLC12A9 2310021P13RIK PCDH17 PTS20A 3110001I22RIK PWWP2B STAG2 TMEM165 APC
ME2 TXN KRT13 TIMM17A SUGP2 DUSP14 VRK2 HSFY2-PS 1810015C04RIK GNA12 CASP8 OS10G0578900 SYPL2 FGF18 LHPP TMSB15L OLFR1208 HTR2A SPACA4 SFRP4 4732457N14 CG1332 SLC4A8 DNA2 CXCL13
MMACHC TSLP PLSCR1 MESD CPEB3 OXCT2 ZNF496 DSG1A MRPL45 D8ERTD457E NPTN ZMAT4 CPED1 DUS4L CBLC DENND2B GSX1 CDH3 SLC19A3 KDM6A C78505 AASS BCOR COX6A1 CFAP410
HCN1 PDIA6 ATP6V1G1 UGGT2 CG11509 FSCN1 PPFIA3 TAC1 KIF16B GREB1 MOGAT1 DLST ALDH1L2 COL11A2 MAPRE2 LOXL2 FBXL5 ZFYVE21 PAX5 KLHL3 TRPC1 LP_2134 HPDL BTBD3 ACMSD
CAR8 ARHGAP29 LP_3549 ADAM7 FAR2 CENPF IARS2 5830417I10RIK SLR0145 FAM43B MAPK7 OS09G0567350 F13B TMEM86A PHF8 RPS6 TAC4 BGLAP MDFIC NAPRT EREG CG7730 RPL19 ZBTB32 C030044B11RIK
RHCG ETV4 LRCH2 OBP99B SEC61B KIF3B GALE PRKDC GM20052 HUWE1 RELT SACK1H UTP14C NAIP5 SPX ARGG SLC60A1 SQSTM1 GAP43 RBP3 GMFB SLC12A7 ME3 OS07G0410100 GOLGA1
DNAI4 WNT2B STEAP3 GPR45 NCOA7 NDUFB2-AS1 TCEA1 POLR2A CSPG4 QARS AGXT2 MF(ALPHA)1 NONO GHR FLT1 CD1D1 LEAP2 FASTKD2 POSTN LRRC75B FXR1 OS03G0765400 DLGAP4 PSG29 CTTN
APOL11B INSIG2 RALGDS AW146299 IGHV1-47 DBI SORBS3 CPLX1 CST13 RBSDVS8GP1 LOC285382 ETV6 FZD7 CD68 CG14212 ITFG1 SLC22A13 CDK14 COPB2 ST8SIA1 LOC285740 PPARG KPNA4 AN5819.2 REN
ARHGAP24 ADRB2 PRAMEF12 V1RG7 RABGEF1 PTOV1 SLC4A1AP IKZF2 G3BP2 DIAPH1 TIGD1 STK4 QKI LMAN1 ACSL6 GALNT10 IGH-VX24 MKNK1 CACFD1 ZDHHC2 DISP1 ZNF26 NUDT21 ACR OS03G0263500
PPAN KLRI2 UTRN CG5548 AW112037 ACAD12 YEATS4 SNX16 MRP49 ATL1 SNX8 SPRR2G ASZ1 OLFR635 MMEL1 LTF NEB NAPSA ESRRB GABRA1 CRAMP1 RPL19B RPL32 LASP1 LAMB2
RAB27A STX7 SIX5 ZCWPW1 GPRASP1 GPN3 GADD45G ZNF277 NOD1 SSTY1 KRTAP1-5 SCN4A HSDL1 CD200 ASF1A AKAP10 MRPL41 USP51 CG4972 EFR3A EGLN3 UBE2B STYK1 TNFRSF25 PBDC1
DNAK CLCN2 ETFA CCDC43 SYCE2 2510017J16RIK KCNMB4 CLEC2L EDEM2 YKFJ CYB561 SAE1 DNAAF1 CTNNBL1 HELZ RPGR SLC16A8 ECE1 LMAN2L ING4 RNASE1 CGREF1 GPBP1 WDCP CXCR2
KLF12 RNF34 CG4287 WDR5B CG11756 SMG9 NCBP3 CERCAM TUB LOC553091 GRAPL ADIG RDH12 DMAC2L 2700046A07RIK KCTD7 TGS1 MYOZ2 YJIV OS10G0344000 SENP6 BAALC OSTF1 SETD6 ALOX5AP
CDK20 PDE3B PFAS FATE1 FMNL3 APBA1 CCDC93 ID4 RPL27 TMX3 PGS1 GK5 OSI19 FAN1 LPA FAM181B GPR143 SLC30A9 FBXO36 RPS2P45 2810410C14RIK SYAP1 9430034N14RIK 7330403C04RIK CHI3L2
NR2C1 IQGAP1 CS ABLIM1 SLC39A3 NUDT1 RAB6B TMEM26 MLH1 PIK3CA ANTXR1 CLEC4M MYNN SCARB2 LOC381508 OLFR646 CACNA1A 6720456H20RIK ZFX RADIL MRPS28 MAP4K4 NMI OS01G0646700 PKMYT1
PTH1 LP_0339 YGIT AN7821.2 PRDX2 PPP1R16A PRMT5 ATP2B1 GNL3 PIH1D2 4930570C03RIK ATP5MC2 RNA LOC145663 GT4-1 BPNT1 OLFR1049 4930572J05RIK TSPAN9 ZNF81 SLC6A4 LOC301124 PAGE1 WNT3 CCR7
2610528E23RIK DNAJC2 HOXB-AS1 ZNF160 EIF5A MTO1 POLDIP3 BCL2L10 DYSF RNF6 ZFP322A ICA1 TRPV1 PHACTR1 CG18249 ATP6V1A WDPCP NFX1 ST3GAL1 PIKFYVE CEACAM5 BASP1 TGM2 MAGEE2 TMSB15B
IMPACT PIGG SLC9A7 RCL1 LOC100131756 NFKBIZ SUCLG2 STY4824 H3-3A BUB1B UBTF BEAT-IC BST1 CDC42BPG FZR1 ALKBH7 IQSEC2 CG1434 RGS1 SRSF3 ACTL9B CENPL GATAD2A CD79A COQ6
POLA2 LAMB3 HPSE 1200011I18RIK PTPRQ NIFK KDM3B RGS12 TNFRSF18 ALD6 C12orf57 ERRFI1 PRPF38A ST18 C330020G15RIK HSBP1 EIF4B 1520401O13RIK LOC100996307 CD200R3 PYM1 GCD7 PRAMEF10 COQ5 SSL1326
SLC25A3 LARP1B G6PC1 NTNG1 LAMC1 DNAHC8 ZCCHC8 KCTD2 RAD1 ZNF461 CMTR2 YKL023W PHF21A UBB GOLPH3 YY1 NFE2 NPEPPS 4930578I06RIK ACTR1B ERMP1 BAG2 PDIA4 A930010G16RIK YJHF

Gene set: dexamethasone homo sapiens gpl4133 gse42619 chdir
Study: GSE42619
